Organism: Homo sapiens
Source: Enrichr library LINCS L1000 Chem Pert
Set type: genes differentially expressed after treatment with a drug or compound
Resource: https://clue.io/

Up-regulated or higher (85):
- ST3GAL6 (ST3 beta-galactoside alpha-2,3-sialyltransferase 6)
- RAP1GAP (RAP1 GTPase activating protein)
- ATXN10 (ataxin 10)
- COPZ2 (coat protein complex I subunit zeta 2)
- CYP1A2 (cytochrome P450 family 1 subfamily A member 2)
- NGB (neuroglobin)
- SMYD3 (SET and MYND domain containing 3)
- BTF3P11 (basic transcription factor 3 pseudogene 11)
- AGO2 (argonaute RISC catalytic component 2)
- PRY (PTPN13 like Y-linked)
- CCDC25 (coiled-coil domain containing 25)
- ING1 (inhibitor of growth family member 1)
- CYTH1 (cytohesin 1)
- ITGA8 (integrin subunit alpha 8)
- ANPEP (alanyl aminopeptidase, membrane)
- BTBD2 (BTB domain containing 2)
- LIMCH1 (LIM and calponin homology domains 1)
- EPS8 (EGFR pathway substrate 8, signaling adaptor)
- GNL3L (G protein nucleolar 3 like)
- PNLIPRP2 (pancreatic lipase related protein 2 (gene/pseudogene))
- KHDRBS3 (KH RNA binding domain containing, signal transduction associated 3)
- ZSCAN2 (zinc finger and SCAN domain containing 2)
- CHRNA3 (cholinergic receptor nicotinic alpha 3 subunit)
- FOSL1 (FOS like 1, AP-1 transcription factor subunit)
- APOBEC3A (apolipoprotein B mRNA editing enzyme catalytic subunit 3A)
- CERS4 (ceramide synthase 4)
- ADRA1A (adrenoceptor alpha 1A)
- WASHC3 (WASH complex subunit 3)
- PIGV (phosphatidylinositol glycan anchor biosynthesis class V)
- ERG (ETS transcription factor ERG)
- MAU2 (MAU2 sister chromatid cohesion factor)
- ASB4 (ankyrin repeat and SOCS box containing 4)
- ATP2B1 (ATPase plasma membrane Ca2+ transporting 1)
- ZNF83 (zinc finger protein 83)
- ITGA6 (integrin subunit alpha 6)
- CLSTN3 (calsyntenin 3)
- GOLGA1 (golgin A1)
- ARSD (arylsulfatase D)
- HTR3A (5-hydroxytryptamine receptor 3A)
- PHKB (phosphorylase kinase regulatory subunit beta)
- PCM1 (pericentriolar material 1)
- INF2 (inverted formin 2)
- PMP22 (peripheral myelin protein 22)
- RASGRF1 (Ras protein specific guanine nucleotide releasing factor 1)
- PGRMC1 (progesterone receptor membrane component 1)
- AGPAT5 (1-acylglycerol-3-phosphate O-acyltransferase 5)
- AZGP1 (alpha-2-glycoprotein 1, zinc-binding)
- KAT7 (lysine acetyltransferase 7)
- FLT1 (fms related receptor tyrosine kinase 1)
- ALMS1 (ALMS1 centrosome and basal body associated protein)
- GTF2H2B (general transcription factor IIH subunit 2B (pseudogene))
- TRIM13 (tripartite motif containing 13)
- SLC1A4 (solute carrier family 1 member 4)
- DOCK2 (dedicator of cytokinesis 2)
- DNAJA2 (DnaJ heat shock protein family (Hsp40) member A2)
- APEH (acylaminoacyl-peptide hydrolase)
- NR2F6 (nuclear receptor subfamily 2 group F member 6)
- ATP2B4 (ATPase plasma membrane Ca2+ transporting 4)
- EHD2 (EH domain containing 2)
- CRX (cone-rod homeobox)
- NQO2 (N-ribosyldihydronicotinamide:quinone dehydrogenase 2)
- ASGR2 (asialoglycoprotein receptor 2)
- SMNDC1 (survival motor neuron domain containing 1)
- GPATCH1 (G-patch domain containing 1)
- CEP83 (centrosomal protein 83)
- NOX1 (NADPH oxidase 1)
- EPB41L3 (erythrocyte membrane protein band 4.1 like 3)
- NFATC3 (nuclear factor of activated T cells 3)
- NPBWR2 (neuropeptides B and W receptor 2)
- DPF2 (double PHD fingers 2)
- POLR2E (RNA polymerase II, I and III subunit E)
- ABCD3 (ATP binding cassette subfamily D member 3)
- WIPF2 (WAS/WASL interacting protein family member 2)
- RARB (retinoic acid receptor beta)
- DYNLL1 (dynein light chain LC8-type 1)
- ZSWIM1 (zinc finger SWIM-type containing 1)
- ESR1 (estrogen receptor 1)
- PMPCA (peptidase, mitochondrial processing subunit alpha)
- ADRB3 (adrenoceptor beta 3)
- ADCY9 (adenylate cyclase 9)
- CCKBR (cholecystokinin B receptor)
- ATP2C1 (ATPase secretory pathway Ca2+ transporting 1)
- ITGB3 (integrin subunit beta 3)
- OR10J1 (olfactory receptor family 10 subfamily J member 1)
- IL16 (interleukin 16)

Down-regulated or lower (85):
CLCN7, AHSA1, CORO1A, IFRD1, CASP10, H2BC8, AGPAT4, ARHGAP35, CHRNA4, GPRASP3, ZNHIT6, ANGEL2, EHD3, AASS, CTTN, EFCAB11, CGREF1, ATP6V1D, EHMT1, CARMIL1, ZNF783, BET1, BHLHE40, AICDA, ADK,
DKC1, HBB, SH3BP5, NTRK2, DDX27, HAX1, B3GALT1, ABCA5, ATP6V0C, KCNK5, CLINT1, XBP1, CRB1, GDPD5, CTDSP1, MVB12B, CCL5, TRAPPC6A, BRD3OS, CREB1, INHBE, TFAP2A, BCLAF1, DKK3, ATP6V0E1,
AHSG, ULK2, ST6GALNAC2, KNG1, MARS1, EPAS1, ERLIN1, ARHGAP25, CEBPB, PUF60, PIGB, CALY, RNMT, FBXO7, VIPAS39, DPT, CLN8, NOSIP, CDHR1, CALU, SMC1A, CYP3A43, COL11A1, ALDH1A2, AKT3,
PPWD1, HEXA, CFLAR, GPR161, BIN1, DTNA, COL10A1, DNAJC12, CD209, ZNHIT2

Set: CPC004 HCC515 24H-nadolol-10.0
